Set: LJP005 HA1E 24H-geldanamycin-1.11
Species: Homo sapiens
Database: Enrichr library LINCS L1000 Chem Pert
Set type: genes differentially expressed after treatment with a drug or compound
Resource: https://clue.io/

Up-regulated or higher (118):
RGS2, ECHDC2, PCP4, KDELR1, SLC12A7, GLUL, MTUS1, MAN1C1, SLPI, EGFL6, PIK3R3, PLAAT3, C14orf132, TMT1A, HSP90B1, FLRT3, PTK2B, GFPT1, PLAAT4, DDIT4, SYNE1, PTOV1, HPGD, CCDC28A, ADGRG2,
COL2A1, EPHX1, LRRC1, OGDHL, BCL6, NNT, TBC1D2B, MAOB, AGR2, ANKS1A, BRD8, FOXO4, INSR, P4HTM, DNAJB1, VNN1, LETMD1, AKAP9, GDPD5, MBNL2, C4BPA, EIF4B, NISCH, CTDSPL, CEBPD,
FAM8A1, FXR1, ASPM, TMC5, TESC, FRMD4B, LCN2, SLC11A2, SULT1A1, CHI3L1, CCNG1, FRY, HSPA6, NUSAP1, KLHL24, MCAM, DAPK1, MAOA, HSPA1A, SLC6A14, TBC1D15, TMEM97, ZNF331, ASS1, HSP90AB1,
WFS1, FGFR2, ITPKB, ATP9A, HSPH1, TNNT1, LTF, SPR, CA11, SLC2A10, TSPAN13, A2M, RASGRP1, C1QB, NUDT9, ADGRG6, SKP2, SLC2A3, COL3A1, COBL, HSPD1, GOLGB1, TBC1D8, GPM6B, CCP110,
AURKA, PCDH17, RAP1GAP, CLDN10, GABARAPL1, ZNF451, HSD17B11, ACACB, PROM1, CASP7, TMSB15A, GALNT12, CITED2, YIPF3, PBX1, MUC5B, YKT6, NUCB1

Down-regulated or lower (142):
ACLY, ACOT9, ADAM12, ADGRG1, AK4, ALB, ALCAM, AMIGO2, ANPEP, ANXA1, AREG, AXL, BHLHE40, BNIP3, BOP1, CCL2, CCN2, CCND1, CCR7, CD24, CDH2, CEP170, COMP, COPS7A, CPA3,
CXCL12, CXCL14, CXCL8, CYP1B1, CYTH1, DACH1, DLX2, DUSP10, DUSP5, EGF, EIF5, ELK3, EMP1, ENO1, EPHA2, EPHB2, EREG, FABP1, FOSL1, FZD7, GLIPR1, GRB10, GRIA2, HMGCS2, ID1,
ID3, IER2, IER3, IGFBP3, IGHM, IGKC, IGKV4-1, IGLJ3, IL32, INHBA, INSIG1, ISG20, ITGA6, ITGBL1, JAG1, JCHAIN, JPT1, JUN, KHDRBS3, KLF10, KLF4, KLF6, KRT6B, LAPTM4B, LDLR,
LGR5, LIF, LMCD1, LMNA, LOX, MAP1B, MARCKS, MARCKSL1, MCL1, MLLT11, MOK, MT1X, MYC, NFKBIA, NOP16, NREP, NRG1, NRP1, PDGFD, PHLDA1, PHLDA2, PLAT, PLAU, PMEPA1, POLD4,
POU2AF1, PRKCA, PTHLH, PUF60, RAB32, RRAS2, RRS1, RUBCNL, RUNX1, SATB1, SATB2, SCARB1, SEMA3C, SERPINB2, SERPINE1, SERPINE2, SERTAD2, SFRP4, SLC5A6, SNAI2, SOX4, SOX9, SPHK1, SRM, STK17A,
TAX1BP3, TGFA, TGFBI, THBS1, TLE1, TM4SF1, TMCC1, TMEM158, TNC, TNFRSF12A, TUBB2A, TXNDC9, UBE2E3, UCHL1, VCAN, VEGFC, WSB2
